Gene list: GPR123 knockdown 96h A549
Species: Homo sapiens
Database: Enrichr library L1000 Kinase and GPCR Perturbations
Set type: genes differentially expressed after knockdown, knockout, mutation or overexpression of the named gene
Resource: https://clue.io/

Up-regulated or higher (300):
ESRRB, PRDM8, CCDC57, PTGER4, CAMK2A, TXNIP, RASA3, TECTA, CSRP2, SPAM1, SMR3A, BBS9, RAB11FIP1, CSDC2, MYL10, LOC100287590, RRH, SLFN12, USP9X, LOC100130741, CEP164, ERAP2, GALR2, ASMTL-AS1, ADRA2B,
MED27, ZNF395, H2BC17, FAM13C, ARHGDIB, CHRNA1, CSPP1, GRAP, ID2B, HECW1, FLJ20712, LOC100093698, SLC26A10P, TAOK2, SCAND2P, ARFRP1, STXBP3, CFAP74, GNRH1, ARHGEF38, CCR4, DRD5, TBX6, ZNF749, NAA60,
DCAKD, AKIP1, CTAGE9, SERPINI2, TRAPPC6A, TSPAN2, AGR2, KHDRBS2, ZNF695, TRHR, HCRT, HCFC1, CDK13, PSG3, ZNF471, PLA2R1, ACKR2, HMX1, RPL23AP7, VPS50, UNC5C, DMWD, SLC26A1, HOXC4, KPLCE,
LOC100131298, NPPA, PHAF1, HSD11B1, LINC00588, CCDC30, CSF1, PCDHB6, MAPRE2, SHH, CSHL1, IL17A, KCNA6, PTPRG, IKZF4, TOB2, CISD1, MYBPH, USP2, GRM7, POFUT2, FGF1, PITX3, TAF4B, SLC38A10,
VPS52, IFT122, PAX4, NTF3, CD40, APBA3, ZFHX2, HTATSF1, LY6G6E, NHLRC2, SLC9A3, PTPRD, TLL2, ZNF391, SLC38A7, NRL, PAPPA2, WDFY3, GSTA3, FAM135A, SLC7A4, FOXN3-AS2, TMEM267, USH2A, COL8A1,
TLE6, TTLL4, TRPM1, PANX1, SLC17A4, OLIG2, ADPRH, CERNA1, H6PD, CD300C, MCM3AP, YIPF6, DYRK1A, ARHGEF12, ARHGEF26, NFATC4, LPA, PROP1, LGALS13, CMKLR2, SCAMP5, ZNF157, NTN1, MINDY2, CXCL13,
EMSY, VCX2, SLC15A1, ADRA1A, OLAH, ZNF257, NUCLEOLIN, DHRS12, NEK4, CLCN6, KCNG2, LOC100507009, PLXNB1, QSER1, HDAC11, GRTP1, ZKSCAN1, AGO4, NCR1, MTCH1, AKAP3, NECTIN1, GJD2, THRB, NOX3,
GPR50, CELA2B, TAS2R1, GSTM5, H2BC11, IL5RA, PIK3R5, PCDHA9, IFNA17, ALPP, NR5A1, BCO1, ADCY9, GHRHR, RPL6, TAT, TTLL1, DISC1, AGAP2, BCL2L10, LOC729164, POU5F1P3, DRC11, MASP1, AHCYL2,
TNFRSF10D, CNGB3, BPNT1, DENND2B, HPR, MC2R, DOT1L, ATP9A, UTS2, MASP2, GCNT2, PCDHB8, CRYBA2, GNG5, THAP9, PSG1, NDST4, EDA, C5AR2, MEAK7, NPHP1, OR1A2, GLRA2, PDX1, RNASE6,
POU5F1P4, SREBF2, CHRNA4, HR44, FRMD4B, MMP27, NCR3, SYN3, SLC10A1, FETUB, FARP1, TSPY1, GLRX, KCNC1, PCDHB3, NEU3, LOC157562, CA5A, HOMER3, WDR25, TRPC5, BMP8A, SLCO1C1, TAS2R9, HHIPL2,
ZNF140, ZNF302, ECSIT, PHLPP1, RPS28, PCDHB12, NAB2, TUBGCP4, ICAM5, MAPK8IP2, DUSP11, SH3TC2, ELAVL2, PTPN21, FER1L4, CASS4, NOX5, RXFP3, WT1-AS, PEX12, MAPK4, KLHL9, MTNR1A, ADAP2, MYLK3,
GH1, ITIH3, SLC19A4P, PSG7, OBSCN, IL26, MAP3K19, WSCD1, ERBB3, VENTXP1, PTTG2, GPLD1, ZNF214, MGAT4C, OPN1SW, CDH20, LPAL2, FPGT, DTWD1, TOP3B, PFKFB1, PDE1C, ZFP30, BST2, ANO2

Down-regulated or lower (300):
ABCB8, ABHD17B, ABI2, ABRAXAS2, ACTR5, ADCK2, ADGRF5, ADSL, AFF1, AIMP2, AKAP11, ALDH1A1, ALKBH4, AMH, ANKEF1, ANXA1, ANXA2, ANXA4, ANXA7, ATF1, ATP2C1, ATP5PF, ATRN, BICD2, BLOC1S1,
BMP3, BORA, BTBD7, C16orf95, C1QBP, CACNG1, CAD, CAMTA1, CAP1, CAPN10, CAPN5, CASP8, CAV1, CCNC, CCSER2, CD28, CD96, CDC20, CDC42, CDKN3, CENPA, CENPI, CENPO, CFAP45, CFTR,
CHTOP, CIAO1, CKAP2, CLDN11, CMC2, CMPK1, COPS7B, COTL1, CPA2, CR2, CRK, CSTF1, CSTF2, DCAF13, DCTN5, DDOST, DDX47, DDX50, DEGS1, DENND1A, DEPDC1, DERL2, DGKQ, DHRS1, DLGAP5,
DNAH2, DNAJC1, DNAJC9, DOC2B, DOCK9, DPF3, DRG2, DTL, DUSP6, EEF1A2, EIF3M, ELP1, EPHB4, ERCC3, ERCC6L, ESPN, EXOG, FAM174C, FBXO5, FOXM1, FRMD8, GABRR2, GALE, GDF15, GLUD2,
GNB2, GOLGA7, GP2, GRIN2C, GRK1, GTSE1, GUCA1B, H2AC8, H2AX, H2AZ1, HADHB, HDHD5, HJURP, HMGN1, HNRNPDL, HOXA7, HSPA5, HSPA6, KAT6A, KCNC2, KCTD7, KDM5B, KIF23, KIF24, KLF5,
KLHL22, KMT5A, KPNA2, KRABD4, KRR1, KRT32, KRT81, LARS2, LFNG, LGALS2, LOC100506935, LSM12, MALT1, MAP4, MBNL1, ME1, ME2, MET, MGAT4B, MICALL1, MLEC, MOAP1, MPP1, MRM2, MYBPC3,
NAA80, NAALADL1, NALF2, NCAPG, NCAPG2, NDUFA7, NDUFA9, NEUROD4, NFE2L2, NFRKB, NME1, NME3, NRBP1, NRF1, NT5C, NTSR2, NUDT1, NUP107, NUP37, NUP43, OPRL1, OTUD3, PALB2, PASK, PCDHA5,
PCNP, PCOLCE2, PDCD2, PFAS, PGP, PHB2, PHLDA1, PIK3C3, PITPNA, PLA2G3, PLIN2, PLK1, PLK4, POLB, POLE2, POLQ, POLR3K, POP1, POU6F1, PPM1G, PPP4R3A, PRDM1, PRKCG, PRKRA, PRRC2A,
PRRG2, PSMB6, PSMG1, PTCD1, PUS1, PXN, R3HDM1, RANGAP1, RBCK1, RBM5, RBPJ, REPS1, RMND5B, RNASET2, RNMT, RPA1, RPL27A, RPP30, RPUSD2, RRP7A, RRS1, SACK1E, SAP130, SAP30L, SAR1A,
SAV1, SDHB, SEPTIN9, SERINC1, SFI1, SIRAL2, SLC22A11, SLC25A10, SLC2A4RG, SLC33A1, SLC37A4, SLC49A3, SLC5A2, SMC2, SNPH, SNRPE, SPDL1, SPON2, SPPL2B, SRSF2, SRSF7, SSX5, SYDE1, TAAR5, TASOR,
TCF7, TGOLN2, THAP4, TIMELESS, TMBIM4, TMEM106B, TMEM126B, TMEM248, TMPO, TMPRSS2, TMSB10, TNFSF12, TOE1, TOMM70, TOP3A, TOR1B, TRAPPC12, TRAPPC3, TROAP, TSPAN9, TUBG2, TUBGCP2, TULP1, TYMS, UBE2G1,
UBE2O, UMPS, UNC119, UNC119B, UPB1, UQCR10, URB2, URGCP, USP24, VIM, VPS4B, WDR4, XPNPEP3, XPOT, YIPF1, YY1, ZBTB20, ZBTB24, ZBTB7B, ZNF174, ZNF267, ZNF32, ZNF646, ZNF770, ZWINT
